# Cell-essential genes in Caov-3

Organism: Homo sapiens
Source: BioGRID ORCS
Library: Avana (CRISPRn, knockout, Cas9)
Format: Pool, negative selection
Genes scored: 17670
Analysis: CERES
Hit criterion: Score.2 (FDR) < 0.05
Study: Meyers RM (2017), PMID 29083409

To identify gene hits at an FDR < 0.05, ORCS estimated FDRs for the CERES Avana dataset using customized gold-standard positive and negative sets of genes. The custom positive set included genes essential in at least 90% of cell lines in both the CERES Avana dataset (PMID:29083409) and the 10 lines included in Bertomeu et al. (PMID:29038160). The custom negative set included genes essential in zero cell lines from one of the two datasets and in <=10% of the other dataset.

Hits (1677):
TBC1D3C, PSMA6, EEF2, PSMB3, POLR2L, CCT3, WEE1, VPS25, GINS2, PSMD7, KPNB1, PSMA1, RPL18, RAN, POLR2E, BUB3, MAK16, YARS1, DYNLRB1, UTP4, TXNL4A, TOP2A, MMS22L, TBC1D3H, RPL12,
YRDC, RUVBL1, SARS1, SNRPD1, SS18L2, DPAGT1, PSMD14, PRPF19, SNRPE, SNRPB, SNRNP200, RPL23, U2AF1, LRR1, PPWD1, PAFAH1B1, SMU1, INTS11, RACK1, AARS1, COPB1, PHF5A, SF3B3, RRM2, POLR3A,
ATP6V1F, PSMA3, LUC7L3, ANKLE2, LSM2, RPL27, UBL5, DTL, NIP7, ATP6V1B2, PDRG1, RSL24D1, SF3B4, RPS11, XAB2, RFC3, EIF2S1, SRSF2, NEDD1, UTP15, CDC123, CDC16, CDK7, COPA, ESPL1,
PELP1, CIAO1, SNRPF, LONP1, DBR1, POLR3B, CLNS1A, RPL37, KARS1, VCP, HNRNPK, BUB1B, CKAP5, ISCU, DDB1, CDK1, MTREX, RPS20, POLR3H, NUDT21, PSMB4, WDR43, POLR1C, ATP6V0C, MTBP,
PUF60, MED11, PSMB6, RNGTT, METTL16, MARS1, SF1, EIF3I, YJU2, RRM1, CDC45, CHAF1B, FARSB, MASTL, ZPR1, PLK1, PFDN2, DNAJC17, CTCF, SPC24, LTO1, POLD3, BUD31, CIAO3, RFC2,
EIF3CL, KIF11, NEDD8, EIF3B, RUVBL2, AURKB, AIRIM, CHMP6, DHX37, DDX49, POLE2, UBTF, SAE1, BRF2, SRSF7, POLR2J, RPS29, PRPF8, RPL4, RCC1, RPAIN, RAE1, SNRPA1, SF3A1, TARS1,
ATP1A1, DONSON, ELP6, CARS1, TRNT1, CENPN, PSMB5, GGPS1, SF3B5, TSR1, ALDOA, SRSF3, GINS1, CDC27, PSMA7, RPP21, CDCA8, RPS15A, TRMT112, XPO1, PCNA, POLR2B, POLR2I, POLR2A, ALG11,
COPG1, NELFB, GUK1, PDCD2, CRCP, CCT4, SF3A2, POLR3K, NOP58, MED1, CLTC, SOD1, ELP3, DTYMK, MAD2L2, RNPC3, WDR18, ZNHIT2, ETF1, ELP5, NARS1, PSMA2, RPS6, SUPT6H, CDC20,
RPA1, PMPCA, PSMG4, SMC2, HSPA9, RPL14, POP5, RPLP2, MCM7, MVK, ANAPC11, CAPZB, DHX8, NOL10, SRP54, CHAF1A, SNAPC2, CPSF4, DUT, CDT1, LYRM4, NHLRC2, MED30, GPN1, WDR82,
SNRNP25, SFPQ, RBM22, RBM8A, OSGEP, PSMD4, SNAPC5, TUBB, PWP2, PSMD6, PSMB2, PRIM1, BUD23, INTS3, NCBP2, CHEK1, XRCC6, SNAPC1, DCTN5, EIF3A, ADSL, PSMD13, PSMA4, MIS18A, RPS16,
TAF1C, RPL11, DDX56, SNRPD2, GPN2, PPP2R1A, PRPF31, COPS3, SNW1, EXOSC8, SNAPC3, BIRC5, NAE1, NSF, WDR75, RPS9, CCNA2, CLP1, UBE2N, URB1, NCAPG, IPO9, RPL7, ELL, PGD,
TUBGCP2, HYOU1, IARS1, ATP2A2, RPL24, CENPW, EXOSC2, DHX33, TRAPPC3, NOP10, WDR77, PSMA5, DDX55, RPA3, SEC13, SRSF11, PRELID1, ARL2, GSPT1, PMF1, YKT6, U2AF2, ANAPC2, SPOUT1, POLR3F,
TIMM10, TTC27, PRMT1, PRC1, GTF2A2, AHCY, PSMD3, RPL3, RPL27A, UBE2I, NUF2, CTU2, COPS4, PSMC3, QARS1, INTS9, NLE1, RPL8, TRAIP, RPL10A, CHERP, PSMC5, ACTR6, WDR1, PRPF38B,
LSM7, RPS28, PELO, TUBG1, PPP6C, RPS17, CDK9, PPP2CA, TPX2, TRAPPC8, NOB1, TXN, MIS18BP1, NUP85, SNRPC, TTI1, NAA50, CDC6, SLC39A7, RPL19, NACA, EIF3D, RPL37A, TOP3A, ELOB,
HDAC3, SNU13, ATP6V1A, RPL9, IMP4, ROMO1, MED4, ARIH1, CTDP1, MCM2, ALG2, GAPDH, RPL35, CDC7, ERH, UTP20, GRB2, ECD, CPSF1, ORC6, NUP43, TIMELESS, HARS1, CENPK, SF3B1,
COPS6, DHDDS, CENATAC, ILF3, YARS2, TRAPPC1, POLE, HNRNPM, NFS1, TRRAP, ZMAT5, BRD4, EXOSC6, CRNKL1, COPS5, NAT10, POLR1A, WDR55, CSNK2B, NCBP1, ATP6V0B, GTF3A, EFTUD2, ECT2, RPL5,
METTL14, RPS13, CIAO2B, COPZ1, NIFK, GEMIN5, GTF2B, ZMAT2, DYNC1H1, DCTN6, RMP64, CDC23, MDN1, RPE, SYF2, PPP1R12A, SDE2, SYS1, INTS1, GEMIN6, RPL17, NOP56, RPS25, TRAPPC11, TNPO3,
GINS4, TANGO6, CCT2, ISY1, GRPEL1, MYC, SNF8, NUS1, H2BC11, RPLP0, ARCN1, AFG2B, FDPS, FAU, TONSL, UBE2M, WDHD1, SRBD1, ABCE1, H3C15, DAD1, RPS19, ARMC7, POLR2D, ELP1,
RPN1, ANAPC4, INCENP, RRP12, GPN3, CWC22, PCID2, COPB2, PRMT5, TBCB, ACTR8, RPL7A, PSMC6, TRAPPC4, RPS23, FBL, NOL6, TAF6, PPP1R8, SHQ1, PRPF38A, TMA16, TMED7, RPS12, DYNC1I2,
DDX54, NUP133, NDOR1, POLR2G, SEC61A1, PPP1R7, SUPT5H, NUP93, NCAPD3, PIK3C3, RBBP6, SNRNP70, COASY, TOMM22, RBM25, POLR1F, XRN2, CDIPT, NVL, EIF5, FOXD4, DDX10, RABGGTB, DPH3, AP2S1,
WDR7, PSMD1, HSD17B12, KANSL3, HINFP, SCFD1, EIF4A1, URM1, IFITM3, PCBP2, NOC3L, SPC25, MED8, SMG6, IPO11, WDR12, DDX41, TBL3, HNRNPC, CHD4, RBM39, INTS4, SLC7A6OS, PFDN6, NOP2,
IK, RAD9A, PPP1R2, TUT1, GNL2, RPS3, LSM8, UBA2, RPL32, SMG1, PKMYT1, MRTO4, TINF2, TRIAP1, RPS24, RSL1D1, SSRP1, CHMP5, RAD17, POLR2C, MSTO1, POLD1, PTPA, PPAN, RFT1,
RRS1, TICAM2, PSMD11, PAK1IP1, PAXBP1, ATP6V1G1, ILF2, HSPE1, PTPN23, SAP30BP, PRELID3B, TCP1, CNOT3, COPS8, TAF7, MRPL21, ANKRD20A2P, UQCRH, NAPA, RPS15, USP36, SNRPG, TBCA, UBR4, MCM5,
ACTL6A, PDCD11, EIF3G, MOCS3, SNRNP27, BCL2L1, INTS7, ZNF830, CHMP2A, OR4F4, PABPN1, KRABD5, ALG14, SKP2, CYCS, ERCC2, SAP18, RNPS1, MED22, RABGGTA, LSM3, COPE, TRAF2, SNRPB2, RCL1,
TSG101, RPL31, THAP1, SSU72, RAD51D, DHX15, CREBBP, PHB1, DSN1, RPS14, TFRC, HAUS1, SENP6, RACGAP1, MRPS21, NOC4L, AQP7, SMG5, HAUS5, PRPF3, LETM1, DMAP1, WDR74, NUP62, SART3,
EIF1AD, HSPA5, RIOK1, EPRS1, RBBP5, NSA2, CUL2, SF3A3, RUMY2, CDC42, DDX47, NMD3, NAPG, GARS1, PPP1R10, VARS1, TOPBP1, KAT8, SACM1L, CSE1L, JAZF1, HNRNPU, RNMT, FBXO5, RPS3A,
ACTR2, RPN2, EIF6, RPP40, NUP98, EIF3M, POLR2K, MMS19, FCF1, CIAPIN1, AGAP6, EIF4A3, MCM4, SNRNP35, VHL, MRPL33, CDC37, ESF1, PSMG1, METTL3, PMPCB, NDE1, CTPS1, VPS41, SON,
TKT, TRAPPC5, RPS27A, RPF2, TPR, RNF168, NUP205, CCT5, CDC5L, CFAP298, DDX42, BRIX1, RPAP1, SBNO1, NAA15, EXOSC10, RRN3, PPP4C, PKM, PFN1, AFG2A, RBM14, RPS8, IARS2, SMN2,
PRPF6, EXOSC5, WDR5, PLA2G10, COG3, RBMXL1, CNIH4, CSTF1, INTS5, RPS18, NOP16, PSMG2, CSTF3, EIF2B3, NDC80, VMA12, CFL1, SPRTN, PPIL4, POLR2F, HEATR1, ST20-MTHFS, KIN, RPL15, EIF3E,
ANAPC1, CUL1, TARDBP, GTPBP4, NUP214, NUTF2, BYSL, EXOSC4, ZC3H18, MVD, MTOR, EEF1A1, CPSF2, PREB, MNAT1, MAT2A, POLR3E, CCAR1, WBP11, MED9, MAD2L1, PPP1R11, UPF1, TAMM41, ZNHIT3,
TTI2, LSM4, BORA, DDX27, FMC1-LUC7L2, IMP3, RAD21, EIF2B2, PSMG3, USP5, LSM6, ELP2, TUBGCP4, WDR3, RPL18A, SASS6, MARS2, IMPDH2, TOMM40, ZNF492, CACTIN, ZBTB11, AURKA, IPO7, RBAK-RBAKDN,
BCLAF1, POLR1E, TARS2, RBBP4, EBNA1BP2, RBM48, GRWD1, MCM6, PSMB7, RPS2, THOC7, RBM19, SUPV3L1, H2AX, ZNF207, MED6, VMA22, PES1, CCT8, CCNH, RTCB, EIF2B1, KRR1, SBDS, NR2C2AP,
CMTR1, PPIL1, SRP14, NCAPH2, RFC5, SRP72, SYMPK, SLU7, EIF4E, LCMT1, CRKL, U2SURP, VPS18, TTK, BANP, RPL13, URI1, NSMCE3, PCBP1, SUGT1, POC1A, MED17, KTI12, EMC7, ATP5F1D,
THOC5, NOP53, CEP43, POLD2, WDR48, NMNAT1, GMPPB, NUP107, FNTB, KIF23, AK6, IPO13, NCAPG2, RBM17, PCF11, SETD1A, POLA2, AQR, BRAT1, SF3B2, NRF1, PRPF40A, GBF1, NOL9, CEBPZ,
PAF1, SEC61G, TIMM44, DR1, KATNB1, TAF2, XPO5, CDC73, HYPK, RPL26, RANGAP1, MFAP1, EP400, TLN1, PSMC1, RPL36AL, CPSF3, GINS3, HSPD1, OSTC, RPTOR, WTAP, KRI1, YJU2B, MRPL4,
NUP88, SRRM1, RRP7A, TTC4, SMC3, MPHOSPH10, RPL23A, DDX18, STX5, VIRMA, RAD51, NPLOC4, EIF4G1, ATP6V1C1, EIF4G2, BOP1, DIS3, GMPS, USPL1, AHCTF1, TAF5, ZNG1B, USP8, WDR73, KCMF1,
UBA3, H2BC4, CCNB1, KLF7, FERMT2, AFG3L2, NDUFAB1, SUPT16H, DIMT1, DHPS, TNNT2, OIP5, NOTCH2NLA, TOE1, PYROXD1, METAP1, CDC40, UTP25, TTC1, TIMM13, RTTN, NAA35, POP1, EIF4B, RPLP1,
RPL36, DDX59, INTS14, NFYC, MED18, GJA3, VPS13D, FAF2, RNF8, POTEG, INTS15, FEN1, RMI1, POLR1B, UTP3, NPAT, PAM16, IFITM2, PPA1, CRIPTO, NSMCE1, CCDC59, RPA2, TXNL4B, CFLAR,
CDK2, ALG1L1P, RPP30, EIF3H, PSMB1, MED24, DDX11, TGS1, RFK, RABIF, TMEM258, INS, EARS2, GNPNAT1, ZNF468, HGS, MED26, DNAAF10, NOP14, PFAS, GPS1, MEPCE, PRORP, PPP1R15B, ALG1,
CENPT, NHP2, TSPYL5, GTF2H1, SRSF1, SGO1, DHFR, RPL6, POLR3C, TSEN54, SEM1, CNOT1, RPSA, LCE1C, NCAPH, CTDNEP1, NOL8, TAF8, GTF2H4, PNKP, ELAC2, RTRAF, METAP2, TMED2, PLRG1,
STRIP1, SUGP1, TERF2, DDOST, UFM1, GOSR2, TUBGCP3, BMS1, TBCD, FAM86B1, POLR1H, LRRC37A3, MRPL45, EXOSC7, GTF2E1, CTR9, PDAP1, DCLRE1B, TICRR, GTF3C6, GNL3, BDP1, NOP9, BANF1, SGF29,
CHTF8, FIP1L1, NUBP1, VAC14, RBM28, CHCHD4, SNRNP40, GTF2F2, ZNG1C, SRCAP, ZW10, YBX1, ACO2, SEPHS2, H2BC13, DRAP1, MYBBP1A, CMPK1, MRPL10, TELO2, SNUPN, RPP14, AP2M1, HNRNPH1, INTS13,
CTNNBL1, C19orf53, NUDT4, COPS2, UBAP1, RPL34, DDX51, DOHH, DNAJC8, ATRIP, RGPD6, LENG8, TPK1, RPRD1B, NAA25, EXOC5, MRPS23, PGS1, PHF12, STX18, RBBP8, WARS1, TAF10, PPARGC1B, GTF2E2,
ANKRD49, TUBGCP5, ATR, SRRM2, SPATA31A6, EIF3F, SNAPC4, KLC2, MIS12, CEP131, EXOSC1, NCOA4, ISG20L2, OLFML3, DDX20, DNM2, ZCRB1, SKP1, RRP1, NXF1, ORC1, HIRA, THOC3, GTF3C1, EIF2B4,
NRDE2, LARS1, SURF6, UBA5, CDCA5, PWP1, PDCD6, RPS7, ANAPC5, SDHD, XRCC3, MCM3AP, TOMM20, PSMD12, SEC61B, NUP54, PHB2, VARS2, VPS28, POGZ, ACTR5, RPL38, REV3L, KDELR1, AKIRIN2,
HAO2, DDX24, SPCS3, MRPS14, VMP1, TERF1, YEATS4, ILK, EXOSC9, PNN, TPI1, COA7, NUBP2, TFAP4, SUMO2, H2BC14, PNPT1, TIPIN, DDX23, SKA3, SNIP1, C19orf25, STRAP, SRFBP1, HJURP,
RNF20, FPGS, ZC3H8, HLA-C, YPEL5, INTS8, HMGCS1, YAE1, CHMP7, NUP160, DARS1, TP53RK, HAUS6, ZNF559, PYM1, VPS37A, RIOK2, NUDC, ARF4, PARS2, MRPS6, SART1, DPPA5, TUBA1C, CPSF6,
GPHRA, PPAT, SSBP3, MRPL16, ATP5F1E, XRCC5, SOD2, ADAT2, ANAPC13, ATIC, DCTN3, OR1D2, SCAF1, SLC35G6, KRTAP4-2, MRPL49, LINC03124, UBE2L3, CENPH, PGAM1, SMC4, ZNF816-ZNF321P, THAP11, RPIA, TFDP1,
BRCA2, MRPL39, DHX36, TOP1, RAB10, DNAJA3, TYMS, CFDP1, SMNDC1, GALP, NUP153, GFER, CDAN1, POLR2H, NUDCD3, SMARCE1, PTCD3, MED7, UBE2D3, MRGBP, SMARCB1, OTOP1, ASF1B, PDE1C, PPP1CA,
RRP15, DENR, ARHGEF7, LSM5, NDUFS5, PRPF4, VPS37C, CENPA, CCDC86, PDE4DIP, EEF2KMT, NBPF3, NRBP1, TTF2, PAICS, ATF4, MRPL32, ATP5MF, PPIA, SRSF6, SOCS3, PSMC2, GPR61, NFYB, CAP1,
USF2, BRF1, SRP68, OR7A17, SPDYE2, MYO1H, PPP2R3C, BAP1, NPIPA1, E2F1, COG2, FARSA, GSDMA, FNTA, NUCLEOLIN, RPS5, TOR2A, NPM1, HNRNPL, RPL28, EEF1B2, NUP155, DOLK, PSMD2, CNN2,
SNRNP48, CD101, KCND3, RPAP2, FAM25G, GEMIN4, CLSPN, RNF14, EIF5A, PDZK1IP1, NKAPD1, PC, SF3B6, DHX16, ATP6V1H, PPY, EXOC7, ACTR10, CWC25, UROD, PI4KB, CCDC144A, TM9SF4, H2BC6, SDHC,
TEX10, PLK4, RARS1, DDX6, PTPN11, OGDH, ZNF687, SCNM1, VPS51, OR11H1, TBCC, NFATC2IP, PI4KA, ACTB, BAK1, PABPC1, MAU2, LRRC37B, RPF1, SLC35G3, IFT70A, URB2, PSMC4, NUMA1, BRCA1,
ATP5F1B, EWSR1, H2AZ1, KRTAP5-7, RRP9, MTRNR2L1, SDC1, VPS33A, ELOC, DAP3, CFAP20, EEF1G, GEMIN7, PHAX, ANAPC10, DMRTA2, FCGR1BP, UTP23, UFD1, CEP152, SDHB, TIMM9, SDAD1, SPDYE1, ZSCAN20,
UTP18, ABCF1, PSMD8, MRPL55, NFKBIE, NCAPD2, PSD4, FAM32A, GNB1L, VEZT, CHMP4B, DPY19L2, MAGOH, SELENBP1, KCNA10, SEC63, TMSB10, CYB5R4, SKIC8, BTBD9, ZNF335, GOLGA8K, DCTN2, CHST8, EXOC1,
OR4K1, CPAMD8, GGTLC2, OR1E2, PHKG1, TPM4, RTF2, CRACD, FBLIM1, H3C13, ANAPC15, PRDM10, MRPL53, HOXD13, RFFL, RAC1, AASDHPPT, FEM1A, DHX9, LTV1, LARS2, SPCS2, KCTD10, SDHAF2, MTRNR2L8,
NDC1, BUB1, RCC1L, FARS2, CCDC78, GPR17, RTF1, MED28, FDXR, THOC1, MAPRE1, PPIH, ACTR1A, GLE1, NOM1, HMGN2, TNS3, TPRKB, TADA3, WDR70, POU5F1B, ATP5F1C, AEBP1, HAUS4, RARS2,
PALB2, SRP19, CCDC144NL, ZNHIT6, MRPL12, TIMM29, MTPAP, CENPC, GOLGA6L6, PTBP1, LSG1, HSP90B1, KNL1, MYCBP, MRPS27, CCT6A, RPL7L1, ADAR, SRP9, GPI, GTF2H2C, DNTTIP2, RHOQ, LAMTOR2, WIPF3,
IPPK, SEH1L, UBE2C, RSRC2, TAF6L, TIPRL, ZNF24, KDM2A, INTS12, SIN3A, PRRC2A, PDCD5, CCNK, DNM1L, TVP23C, EGLN2, GOLGA6L1, KANSL2, ZBTB17, NELFCD, LRPPRC, ATP6V1E1, UBQLN4, LST1, HJV,
HAUS8, CDC42SE1, MRPL35, TUBA1B, CAND1, AGAP5, ACTR1B, ZBTB35, MRPS24, LYSMD1, FNBP4, CYP2A13, PRODH2, RBPJL, MRPL14, TPT1, ARGFX, BCAR1, CCNC, 729574, UXS1, NGLY1, CPNE7, ORC5, ZNF253,
ANLN, NUCB1, EMC3, RPAP3, SCAP, ABHD11, TRIT1, OR4S1, YJEFN3, C1D, KRT10, UPF2, MDC1, PPP1CB, SLC25A3, SUCO, YEATS2, PFDN1, MCMBP, MRPL15, CLASRP, PGPEP1, NPHS1, MRPS5, SERBP1,
AATF, HUS1, ZNF574, HECTD1, CUL7, PRSS50, UQCRFS1, CRLS1, NSRP1, DDX19B, GET3, KNTC1, RNF4, ERVW-1, GSTT2B, SYT7, UTP6, BRD2, DEXI, CD5, BUD13, ECM1, CILK1, TBC1D29P, CENPE,
SMC6, UQCRC2, DDX19A, ATP5ME, KLHL11, MRPS10, COX17, DSCC1, GTF2A1, DPPA2, COX6C, GYS1, RPS27, H2AC8, WDR88, GFM1, CYP4F11, FBXW11, UBA52, MRPL57, MRPS16, H2AC20, KAT5, MRPL43, TMT1A,
ZFP69B, SEC16A, KIF2C, DDI2, TMX2, UBC, SMC5, VPS16, THAP12, TIMCC, ATP6V0D1, H2BC21, TEDC1, HMGA1, UQCC2, CHTF18, SOS1, DEFB115, HAX1, ZNF407, KRTAP9-4, DSCR4, HEMK2, FRG2, ZNF236,
EPS8L3, BARD1, MT2A, CHTOP, KIF14, CLDN19, KCNK4, TUBA1A, PLEKHN1, UNC50, DHODH, OR4A47, VPS35, ITGB7, ALG8, GTF3C5, NOL7, STAT5A, FOXD4L6, SLC22A25, DCTN1, XRN1, CHORDC1, USP39, AGBL4,
DPH6, SRPRB, HAPSTR1, ADD2, ESS2, CNOT2, PPCDC, XRCC2, UTP11, SH3BGRL3, EPN3, HMGB1, CNOT9, RIC1, NAA20, NAMPT, FRG2C, ZNF317, TUBE1, MYL7, MFN2, CA5A, ZNF442, PFDN5, LSM10,
ZNF676, OR7A10, MED21, CDK11A, NOC2L, TBC1D28, TSC2, FAM133B, DDX1, BBS9, NOL11, ARMC6, ACHE, KIF22, TMEM97, STARD7, HAMP, SLC4A5, NSMCE2, EEFSEC, ZNF284, HAPLN2, ARPC4, PPIE, DENND2C,
GTF3C4, SMG7

Cells: Caov-3 (Ovarian Cancer Cell Line)
Setup: Timecourse, 21 Days
Phenotype: cell proliferation
